BRD-K51276371_-666_HEPG2_6.0_h_10.0_um
Homo sapiens, Harmonizome dataset LINCS L1000 CMAP Signatures of Differentially Expressed Genes for Small Molecules

Set type: small molecule perturbation
Association: gene-small molecule associations by differential expression of gene following small molecule perturbation
Measurement: gene expression by L1000 assay

Increased expression (41):
BACE2 CCL20 CFB COL10A1 COL11A1 EREG FSD1 GEM GJA1 GNLY GZMA HLA-DQA1 HLA-DQB1 IDO1 IGFBP7 IL7R ITGA4 KCTD14 KRT18 LAPTM4B NNMT PHLDA2 PLAAT3 PLAAT4 PLOD2
PLS1 PRKCQ PSTPIP2 RNF167 RPIA SEL1L3 ST6GALNAC5 STX1A SULF1 TIMP1 TRD TRDV3 TXNDC9 VCAN VGLL4 VIM

Decreased expression (34):
- 1060P11.3
- AKR1C1 (aldo-keto reductase family 1 member C1)
- AKR1C2 (aldo-keto reductase family 1 member C2)
- C6orf62 (chromosome 6 open reading frame 62)
- CA2 (carbonic anhydrase 2)
- CDC42 (cell division cycle 42)
- CEBPA (CCAAT enhancer binding protein alpha)
- CTSZ (cathepsin Z)
- DMD (dystrophin)
- DUSP22 (dual specificity phosphatase 22)
- FABP5 (fatty acid binding protein 5)
- FCGBP (Fc gamma binding protein)
- FEZ1 (fasciculation and elongation protein zeta 1)
- FGFR3 (fibroblast growth factor receptor 3)
- HSPA1A (heat shock protein family A (Hsp70) member 1A)
- ID2 (inhibitor of DNA binding 2)
- ID3 (inhibitor of DNA binding 3)
- IGFBP4 (insulin like growth factor binding protein 4)
- IL6R (interleukin 6 receptor)
- ING2 (inhibitor of growth family member 2)
- KLK11 (kallikrein related peptidase 11)
- LPL (lipoprotein lipase)
- LY6D (lymphocyte antigen 6 family member D)
- ME1 (malic enzyme 1)
- PARP2 (poly(ADP-ribose) polymerase 2)
- PIR (pirin)
- PLPP3 (phospholipid phosphatase 3)
- RHOBTB3 (Rho related BTB domain containing 3)
- RPS11 (ribosomal protein S11)
- RXRA (retinoid X receptor alpha)
- TGFBR2 (transforming growth factor beta receptor 2)
- TMEM100 (transmembrane protein 100)
- TPM1 (tropomyosin 1)
- TRIM29 (tripartite motif containing 29)
